Organism: Homo sapiens
Source: Harmonizome dataset CMAP Signatures of Differentially Expressed Genes for Small Molecules
Set type: small molecule perturbation
Association: gene-small molecule associations by differential expression of gene following small molecule perturbation
Measurement: gene expression by microarray

Increased expression (99):
ADAM22, ADGRE3, APBA2, AQP3, ARHGAP28, ARHGEF4, ATP2B2, BRF1, CASP4, CBLIF, CCR5, CD1C, CD1E, CDH2, CDK6, CFAP69, CFDP1, CIB2, CNKSR2, CNTNAP2, COL3A1, COL5A2, CORO2B, CRHR1, CST8,
DMPK, DNAH7, EPS8L3, FABP3, FUT4, GABBR2, GPR22, GRIK5, GRIP2, GTPBP1, H1-5, HAB1, HDAC9, HNRNPDL, HS3ST1, HSD17B3, IFNA14, IL12RB2, IRF4, KCNS1, KIR2DS1, KLF1, KRT24, KRT33A, KSR1,
LPL, LRRC37BP1, LYL1, MAGEC3, MAP2K7, MAPK8IP3, MIER2, MMP25, MR1, MS4A1, MYH14, MYL4, MYOZ3, NANOG, OGA, OMD, PAPOLG, PDE10A, PKNOX2, PODNL1, POFUT1, POU1F1, PTCH1, PTCRA, RAB40A,
RABGAP1, RAMP2, RGS4, RPL35A, RUNDC3A, RUNX1T1, SH2D3A, SIGLEC8, SIPA1, SLC35G2, STXBP5L, SYNE3, TBR1, TDRD12, TMPRSS11D, TNS2, TPM3, TRGV5, TTC9, USP22, WSCD1, ZBED4, ZER1, ZMIZ2

Decreased expression (98):
CCDC85C, PSG4, SLC3A1, ARHGDIB, SLC34A2, TMEM53, MVP, FBXO4, RCBTB2, STARD3, POPDC3, MINAR1, LY6G6C, RHPN1-AS1, FLJ22184, TYRP1, ATP6V1B1, SMPD2, TBC1D19, DDIT3, KLF3, CAMK1, KHDRBS3, LAMA3, PLEKHA6,
SLC9A5, HOXC5, PARG, XDH, ACTG2, HDAC11, SMG1, UBE2NL, EPX, ZBTB48, TMCC2, MTCP1, OR2B6, GRAMD1C, OLFML2A, POMT2, ITIH2, THRAP3, FAM186A, ITGA3, SCN10A, KYAT1, NOCT, CRY2, TRPM2,
GPR27, RASL11B, MADCAM1, ALOX12P2, WDR76, TOR4A, GNG4, SLIT2, MED9, IGSF1, AP1S1, PLCD1, POLM, NAA80, NEAT1, GFI1, HOXA4, FAAH, RUNDC3B, TRIM68, NACA2, MMP2, FGF23, AHNAK2, SEMA7A,
H2AC13, H3C6, SNCAIP, QPCTL, NXPE3, ALS2CL, RNF126P1, ASIC3, MOB3B, DBR1, ETNK2, CD3D, CEP170B, SETD1A, DNAI4, UPK2, DNAJA4, TUBA3C, RNPEPL1, ZNF506, NSUN6, ADAP2, PDE8B

Set: sotalol-4160
